BRD-K99252563_QL-XII-47_MCF7_3_h_3.33_um
Homo sapiens, Harmonizome dataset LINCS L1000 CMAP Signatures of Differentially Expressed Genes for Small Molecules

Set type: small molecule perturbation
Association: gene-small molecule associations by differential expression of gene following small molecule perturbation
Measurement: gene expression by L1000 assay

Increased expression (87):
PTN, ADM, CHI3L2, H2BC21, IER5, BIRC3, STC2, DDIT4, CCNL1, BHLHE40, CEMIP2, JUNB, KLF6, TLE1, FOSL2, PSD3, F3, AZGP1, NFIL3, ZFP36L1, CDKN1B, BAMBI, ID2, FOS, TMEM176B,
MT1M, BIRC2, CILP, SYBU, KLF10, EGR1, PIM1, AKR1B10, LGALS3, RGS1, 1060P11.3, PSPC1, KYNU, SAMSN1, PAN2, CYP1A1, ITM2A, MAFF, NFE2L2, FOXO1, SOX4, ATF3, ABCC3, GATM, GADD45B,
RHOB, CLDN3, TSKU, MYC, MMP7, TIPARP, EGFR, NFKBIA, TMEM176A, KIF14, ACKR3, RAP1GAP, NEDD9, FAS, ANPEP, KLF9, PLXDC1, H2BC5, LPL, CYP1B1, IER3, IFRD1, TSC22D3, H2AC6, CPE,
IGFBP5, ZHX2, TGIF1, GCLC, JUN, TNFAIP6, HES1, CA12, IGF1R, IL1R2, PER1, VCAN

Decreased expression (54):
- ADH1B (alcohol dehydrogenase 1B (class I), beta polypeptide)
- AGR2 (anterior gradient 2, protein disulphide isomerase family member)
- AIM2 (absent in melanoma 2)
- B3GNT1
- C2CD2 (C2 calcium dependent domain containing 2)
- C6orf62 (chromosome 6 open reading frame 62)
- CALM1 (calmodulin 1)
- CAMK2N1 (calcium/calmodulin dependent protein kinase II inhibitor 1)
- CCND1 (cyclin D1)
- CD59 (CD59 molecule (CD59 blood group))
- CEACAM5 (CEA cell adhesion molecule 5)
- CEACAM6 (CEA cell adhesion molecule 6)
- CHGB (chromogranin B)
- CRIM1 (cysteine rich transmembrane BMP regulator 1)
- CXADR (CXADR cell adhesion molecule)
- CYP4B1 (cytochrome P450 family 4 subfamily B member 1)
- DAB2 (DAB adaptor protein 2)
- DKK1 (dickkopf Wnt signaling pathway inhibitor 1)
- FAM171A1 (family with sequence similarity 171 member A1)
- GNA11 (G protein subunit alpha 11)
- GREM1 (gremlin 1, DAN family BMP antagonist)
- HBB (hemoglobin subunit beta)
- HLA-DQA1 (major histocompatibility complex, class II, DQ alpha 1)
- HOXB7 (homeobox B7)
- IGL (immunoglobulin lambda locus)
- LAPTM4B (lysosomal protein transmembrane 4 beta)
- MAGEA12 (MAGE family member A12)
- MAGEA3 (MAGE family member A3)
- MAGEA6 (MAGE family member A6)
- MCAM (melanoma cell adhesion molecule)
- MEIS1 (Meis homeobox 1)
- MYLK (myosin light chain kinase)
- NR2F6 (nuclear receptor subfamily 2 group F member 6)
- NTS (neurotensin)
- ODC1 (ornithine decarboxylase 1)
- PODXL (podocalyxin like)
- PRDX2 (peroxiredoxin 2)
- RALGDS (ral guanine nucleotide dissociation stimulator)
- RRAGD (Ras related GTP binding D)
- SEL1L3 (SEL1L family member 3)
- SELENBP1 (selenium binding protein 1)
- SELENOP (selenoprotein P)
- SEPTIN10 (septin 10)
- SERINC5 (serine incorporator 5)
- SERPINI1 (serpin family I member 1)
- SKP2 (S-phase kinase associated protein 2)
- SLC1A1 (solute carrier family 1 member 1)
- SNAP25 (synaptosome associated protein 25)
- SPP1 (secreted phosphoprotein 1)
- ST6GAL1 (ST6 beta-galactoside alpha-2,6-sialyltransferase 1)
- TCFL5 (transcription factor like 5)
- TGFBR2 (transforming growth factor beta receptor 2)
- TMEM243 (transmembrane protein 243)
- TSPAN3 (tetraspanin 3)
